Effect Daunorubicin Treatment Hct116 GSE86190 1
Homo sapiens, Enrichr library RNAseq Automatic GEO Signatures Human

Study: GSE86190
Set type: genes differentially expressed between conditions of a GEO RNA-seq study

Up-regulated or higher (250):
AC009299.4, AC093616.4, ANK2, ANTKMT, ARFRP1, ARHGAP11A, ARHGAP18, ARHGAP19, ARK2C, ASB13, ASPM, ATP6AP1L, ATP6V0A2, AURKA, B3GALNT1, BAHCC1, BARD1, BDH1, BEND3, BMAL2, BOK, BORA, BRSK2, BUB1, BUB1B,
C3orf80, CACNA1H, CAPN15, CBFA2T3, CCNF, CCNJL, CDC20, CDC20P1, CDC27P1, CDC27P3, CDCA2, CDK18, CENPA, CENPE, CENPF, CEP55, CFAP97, CHAC1, CHDH, CHLSN, CLMB, CLMP, CLPTM1L, CNOT12, COL13A1,
CORO2B, CUTC, CYP4V2, DAB2, DBF4, DBN1, DCLRE1A, DENND5B, DEPDC1, DIRAS1, DNAJB1, DTWD2, EEF1AKMT2, ELFN1, EPHB2, EPM2A, ERMARD, FAAP100, FAM20C, FAM86C1P, FAM86C2P, FBXL16, FBXO36, FDXACB1, FJX1,
G2E3, GAS2L3, GLDN, GNAZ, GNB1L, GNG7, GPR180, GPRC5B, GPSM2, GPX8, GTF2A1, GTF2H2, GTF2IRD1, GTF3C3, GTSE1, H2AX, H6PD, HAGHL, HASPIN, HEATR3, HERPUD1, HGH1, HJURP, HKDC1, HMMR,
HNRNPR, HOXA13, HSPA1B, HTR7, IGF2BP3, IL1R1, IVNS1ABP, JDP2, KAZN, KCNAB2, KCNG1, KCNQ1, KCTD15, KIF11, KIF14, KIF15, KIF18A, KIF20A, KIF7, LNP1, LONRF2, LPAR3, LRRC20, LRRCC1, MAD1L1,
MALL, MANEAL, MAT2A, MCAM, MEGF6, MIS18BP1, MUM1, NAPEPLD, NBN, NEIL3, NKAIN1, NPRL3, NPTXR, NR2F1, NRF1, NTHL1, NTSR1, NUDT18, NUP62, OLFM2, OPN3, PACSIN1, PAQR4, PATZ1, PBX1,
PCDH7, PCYT2, PDE9A, PEG10, PEMT, PER3, PHF19, PIF1, PIGQ, PLK1, PRIMA1, PRKACB, PRR11, PRXL2C, PSRC1, PTPN9, PTPRN2, PYCR3, PYROXD1, R3HDM2, RAB3IL1, RAD23A, RCCD1, RGS3, RHOBTB3,
RHOT1, RNF26, RP11-108F13.2, RP13-1032I1.10, RPUSD1, RTEL1, RTEL1-TNFRSF6B, RUMY1, RUMY2, RUMY3, SAMD13, SAPCD2, SCARA3, SCLT1, SCMH1, SEMA3D, SGO2, SH3PXD2B, SH3TC2, SKA1, SLC19A1, SLC1A1, SLC25A12, SLC25A43, SLC35F3,
SLC6A17, SLC7A1, SLC7A11, SLC7A2, SLC7A5, SMAD1, SPDL1, SPTLC2, SSX2IP, STARD8, STIL, STK39, STOX1, SUSD4, SYDE1, TAF7L, TBL1X, TCF25, THEM6, THRAP3, TIGD5, TIPE1, TMBIM4, TMC5, TMEM121B,
TMEM144, TMEM209, TNIK, TNS2, TRIM59, TRIM69, TSHZ1, TTPA, UBE2D4, UNC5A, URGCP-MRPS24, USP13, UTP14A, VSNL1, WWC3, XK, XRCC3, XXYLT1, XYLT1, ZBTB12, ZBTB2, ZFR, ZFYVE28, ZNF251, ZNF254

Down-regulated or lower (250):
MAGEA9, ZMAT3, CRISPLD2, FHL2, SDC4, XXBAC-BCX105D18.9, ABCB6, LAMA3, PARD6G, ULK1, GJB4, TMCC2, CLN8, PDGFA, BLOC1S2, APOBEC3C, STAT3, EPN3, MAFF, TRIML2, CYFIP2, DDB2, TLR3, PHLDA3, XPC,
NDRG1, C22orf23, PANK1, RRM2B, PLCL2, CSF1, TUFT1, HSD3BP5, GABARAPL1, SLC12A4, STOM, HYAL1, SERTAD1, CCNG2, DPYSL4, CEP85L, TNFRSF10C, TINAGL1, TFEC, ZNF79, DNAI3, TNFSF9, GADD45A, NUAK2, TRIM3,
APOBEC3D, SLC30A1, RPL23AP82, LYNX1, PIDD1, CDC42BPG, DRAXIN, SORCS2, SLC44A5, CHRNA6, CYP4F3, EPHB3, GRIN2C, TMEM40, TEAD3, ELF3, POLH, ESPN, FAM219A, NTN4, IKBIP, WNT9A, RP11-611O2.3, DUSP14, TNIP1,
TNFRSF10B, ACTA2, IER5, CXCR2, EMX1, KRTAP2-3, ATF3, ERAP2, KLHL30, CES2, E2F7, CSTF3, TAP1, EPHA2, ARRDC4, ZSWIM4, EFNB1, KLHDC7A, F3, BTBD10, BTG2, RNF19B, ACER2, ABCA1, SESN1,
SLFN5, ZNF600, CCN2, ATOSA, OPTN, HBEGF, SYT8, TOB1, CDKN2B, TMEM63B, PLPP1, LRATD2, TEX14, TRAF4, PRDM1, NECTIN4, BLCAP, SAT1, AK1, PPM1D, ANKRA2, BBC3, HES2, PGF, BHLHE40,
LBH, PDE6G, IRS2, PI4K2A, PLK2, SFN, MTMR9LP, FBXO22, ELL2, MKNK2, CDKN1A, TEP1, RELB, ZDHHC11, PRKAB1, PML, GRHL3, CARNS1, SERPINE1, PMAIP1, LPAR5, NKX1-2, MYH16, DNAJB2, LOXL4,
SUSD6, MFGE8, PHLDB3, ARC, FDXR, ZNF440, ZNF672, S100A2, CYLD, SERPINB5, CMBL, PRKAB2, RGS16, RP11-745O10.4, SESN2, ADGRG1, DDIT4, ZNF654, ITPKC, RINL, RETSAT, RFNG, DCP1B, NR4A2, BTG1,
DRAM1, KANK3, RASAL1, BTBD19, AQP3, TRIM35, TP53INP1, NINJ1, HSPA4L, AREG, SYTL1, SULF2, CCN1, NTN1, GDF15, ADAMTS7, PLXNB3, KRT20, KRT80, EDN1, PNRC1, MXD1, PSTPIP2, LCAT, ARVCF,
ZFYVE1, FAS, FUCA1, TP53I3, SLC16A10, LAMP3, LAMB3, HMCN2, CLDN10, RTL5, INPP1, BBS9, PTGES, RPS27L, YPEL5, ABHD4, MDM2, ABTB2, CASZ1, SNAI2, TP53I11, CD82, NADSYN1, APAF1, MXD4,
TNFRSF10A, ZNF337, CSRNP1, ICAM1, S100A11, TIGAR, PTPRE, TSKU, RP11-467J12.4, EPS8L2, BCL6, MICALL1, PLK3, COQ8A, LACC1, DGKA, CTD-3074O7.11, SEMA3B, INPP5D, NTPCR, ABCB9, GPR87, ORAI3, INKA2, ACHE
